Set: BRD-K83229680
Species: Homo sapiens
Database: Harmonizome dataset LINCS L1000 CMAP Chemical Perturbation Consensus Signatures
Set type: small molecule perturbation
Association: gene-small molecule associations by differential expression of gene following small molecule perturbation
Measurement: gene expression by L1000 assay

Increased expression (258):
DIO3 SLC11A2 CXCL2 SLC52A1 PTGS2 FBXO40 CYP2F1 PYGO1 MSMB GIP ZNF785 PRRX2 RSPH14 TTC12 ROM1 ZMYND10 UPK1B MB BMERB1 H2AC18 CABP2 MATN4 AFF3 GEMIN7 PDS5B
SLC25A30 EYA4 CXCL8 NCR1 H2AC14 VIPR2 MNX1 KRT33A CSTA CRACDL CHRNB2 SCNN1D PHB2 LMAN1L MAP3K7 CYP1A1 IL26 PPP1R2C THAP3 TLR6 C11orf21 FAM90A1 GAST PDE1B LOC100130331
SSTR5 KRT13 S1PR2 VSX1 ABHD14A DGCR6L KCNIP2 ATP12A FGF17 NTN3 ANGEL2 KAZALD1 GBX1 MED27 ZNF140 PDX1 ZNF467 PKIG A4GALT ESRRB KCNJ12 XPA EIF2D DNAI2 FOXF1
CRYBB2 TFDP2 LIPF DUT LGALS8 H2AC8 AP4M1 CRYBB3 ADGB CDADC1 ATPAF2 RFXANK GFER CCL25 CCN6 RELB UBE3C HEMK1 LMX1B ACTR8 IFI35 SNCAIP UNKL TRMT1L CXCL5
STAT4 ABO LYRM1 MYLK3 PTGES PRMT7 MYL5 SOX15 CPAP LPAR2 PKD2L1 SLC24A1 PRR34 H2BC15 SRPK2 DYNC2I1 GPALPP1 ZNF576 SMPX PPIE UPK1A ZNF35 ATXN7L1 TIMM22 BARX1
ANKRD49 XYLT2 KLRF1 LRRC23 VAMP4 KLHL1 DES PKDREJ GPR135 H2AC13 RAD52 PLEKHF1 TBXT NME8 FSTL4 BATF ALOX15 GRIK4 GLB1L HFE IRGC CXCL3 HOXD12 GZMB CFAP46
UPK2 NACA4P GNG11 CFAP45 TULP1 HOXA6 BCL2L10 HCN2 SIX2 CD160 KCNC2 ABHD10 LCN1 OBP2A GLT8D1 KLRC3 SCGB1A1 BCL7B PNKP LLPH KBTBD4 GZMM FN3K MXD4 CCDC57
CASP4 GZMH PEX14 CLXN TNPO1 CBY1 TAF6L DDX6 DCAF1 TMEM161A IFT46 PSTPIP2 TRPC2 FNDC11 HOXA7 IL1B CAMKK2 ZNF236 NUBP2 MDK MAN1B1 HEXA HUNK DNAI7 WTAP
WNT8B PART1 SPAM1 LIN7A EYA1 PVT1 DPM2 COQ7 TARBP2 LCN2 EPHA7 STYXL1 CIRBP GATA1 VWA7 YIPF2 KRT31 SCAND1 PTCD1 PAGE4 NKX6-1 IFT56 CXCL1 S100A8 NTHL1
SGF29 MTG1 UTS2 HAVCR1 ZBBX IL18R1 ZNF767P IFT54 PDSS2 KCNA5 H2BC3 CXCR3 PUS7L CCAR2 PCDHA5 UPK3A SLC6A11 H2AP TSSC4 FFAR3 DEXI ZFR2 OBI1 CCDC170 SOX1
LYPD3 NFKB2 ASB13 ZNF771 TSC22D1 LYRM9 MRPL52 EML3

Decreased expression (149):
- ITGB5 (integrin subunit beta 5)
- VDAC2 (voltage dependent anion channel 2)
- NUP62 (nucleoporin 62)
- SPARC (secreted protein acidic and cysteine rich)
- HELZ (helicase with zinc finger)
- STK25 (serine/threonine kinase 25)
- TARS1 (threonyl-tRNA synthetase 1)
- HSP90B2P (heat shock protein 90 beta family member 2, pseudogene)
- THBS2 (thrombospondin 2)
- RAB17 (RAB17, member RAS oncogene family)
- EPB41L2 (erythrocyte membrane protein band 4.1 like 2)
- MYH9 (myosin heavy chain 9)
- AVIL (advillin)
- LAMA3 (laminin subunit alpha 3)
- IGFBP5 (insulin like growth factor binding protein 5)
- LINC03124 (long independently transcribed non-coding RNA 3124)
- GCDH (glutaryl-CoA dehydrogenase)
- CEPT1 (choline/ethanolamine phosphotransferase 1)
- TUBB2A (tubulin beta 2A class IIa)
- SEC31A (SEC31 homolog A, COPII component)
- ATP1A1 (ATPase Na+/K+ transporting subunit alpha 1)
- EMC2 (ER membrane protein complex subunit 2)
- NID1 (nidogen 1)
- SOX10 (SRY-box transcription factor 10)
- PLAT (plasminogen activator, tissue type)
- DEPTOR (DEP domain containing MTOR interacting protein)
- PRDX1 (peroxiredoxin 1)
- ALDH7A1 (aldehyde dehydrogenase 7 family member A1)
- CPT1A (carnitine palmitoyltransferase 1A)
- TBC1D4 (TBC1 domain family member 4)
- SETD5 (SET domain containing 5)
- HECTD3 (HECT domain E3 ubiquitin protein ligase 3)
- TCP1 (t-complex 1)
- HSPA9 (heat shock protein family A (Hsp70) member 9)
- RALBP1 (ralA binding protein 1)
- SH3BP5 (SH3 domain binding protein 5)
- DVL3 (dishevelled segment polarity protein 3)
- FOXN3 (forkhead box N3)
- CLCNKB (chloride voltage-gated channel Kb)
- COPA (coat protein complex I subunit alpha)
- PARD3 (par-3 family cell polarity regulator)
- MGLL (monoglyceride lipase)
- PPARD (peroxisome proliferator activated receptor delta)
- ASAP1 (ArfGAP with SH3 domain, ankyrin repeat and PH domain 1)
- NUMB (NUMB endocytic adaptor protein)
- SEC14L1 (SEC14 like lipid binding 1)
- TERF1 (telomeric repeat binding factor 1)
- HADHB (hydroxyacyl-CoA dehydrogenase trifunctional multienzyme complex subunit beta)
- VDAC1 (voltage dependent anion channel 1)
- GLI3 (GLI family zinc finger 3)
- HSD17B2 (hydroxysteroid 17-beta dehydrogenase 2)
- PTGER3 (prostaglandin E receptor 3)
- MDN1 (midasin AAA ATPase 1)
- BTBD18 (BTB domain containing 18)
- MAP2K1 (mitogen-activated protein kinase kinase 1)
- DIAPH1 (diaphanous related formin 1)
- NME1 (NME/NM23 nucleoside diphosphate kinase 1)
- HMBOX1 (homeobox containing 1)
- RUFY2 (RUN and FYVE domain containing 2)
- SDC3 (syndecan 3)
- EFHD1 (EF-hand domain family member D1)
- GNG5 (G protein subunit gamma 5)
- TRIM26 (tripartite motif containing 26)
- SLC39A14 (solute carrier family 39 member 14)
- USO1 (USO1 vesicle transport factor)
- PLOD3 (procollagen-lysine,2-oxoglutarate 5-dioxygenase 3)
- MAP3K4 (mitogen-activated protein kinase kinase kinase 4)
- GIGYF2 (GRB10 interacting GYF protein 2)
- ACBD3 (acyl-CoA binding domain containing 3)
- COX6C (cytochrome c oxidase subunit 6C)
- HSPA4 (heat shock protein family A (Hsp70) member 4)
- POLR2K (RNA polymerase II, I and III subunit K)
- PROSER1 (proline and serine rich 1)
- PDHA1 (pyruvate dehydrogenase E1 subunit alpha 1)
- ANKS1B (ankyrin repeat and sterile alpha motif domain containing 1B)
- AZIN1 (antizyme inhibitor 1)
- MMP11 (matrix metallopeptidase 11)
- DDX3X (DEAD-box helicase 3 X-linked)
- PRP4K (pre-mRNA processing factor kinase PRP4K)
- SQLE (squalene epoxidase)
- SOWAHC (sosondowah ankyrin repeat domain family member C)
- VAMP7 (vesicle associated membrane protein 7)
- HSD11B2 (hydroxysteroid 11-beta dehydrogenase 2)
- RAD21 (RAD21 cohesin complex component)
- MAP3K9 (mitogen-activated protein kinase kinase kinase 9)
- FABP4 (fatty acid binding protein 4)
- PTDSS1 (phosphatidylserine synthase 1)
- OXTR (oxytocin receptor)
- KLHL3 (kelch like family member 3)
- CKAP5 (cytoskeleton associated protein 5)
- YBX1 (Y-box binding protein 1)
- RHBDF2 (rhomboid 5 homolog 2)
- ARHGEF18 (Rho/Rac guanine nucleotide exchange factor 18)
- ADH1B (alcohol dehydrogenase 1B (class I), beta polypeptide)
- HSPA2 (heat shock protein family A (Hsp70) member 2)
- HDHD5 (haloacid dehalogenase like hydrolase domain containing 5)
- EPOR (erythropoietin receptor)
- PEBP1 (phosphatidylethanolamine binding protein 1)
- CSNK2A1 (casein kinase 2 alpha 1)
- MSN (moesin)
- MARK4 (microtubule affinity regulating kinase 4)
- TSC22D2 (TSC22 domain family member 2)
- NDUFA10 (NADH:ubiquinone oxidoreductase subunit A10)
- MCM3AP (minichromosome maintenance complex component 3 associated protein)
- PTOV1 (PTOV1 extended AT-hook containing adaptor protein)
- MCCC1 (methylcrotonyl-CoA carboxylase subunit 1)
- CFI (complement factor I)
- USP9X (ubiquitin specific peptidase 9 X-linked)
- VCAN (versican)
- TADA2A (transcriptional adaptor 2A)
- IRF8 (interferon regulatory factor 8)
- ATP5PF (ATP synthase peripheral stalk subunit F6)
- DEPP1 (DEPP autophagy regulator 1)
- CELSR2 (cadherin EGF LAG seven-pass G-type receptor 2)
- KNG1 (kininogen 1)
- DYNC1I2 (dynein cytoplasmic 1 intermediate chain 2)
- NPTX2 (neuronal pentraxin 2)
- IQGAP1 (IQ motif containing GTPase activating protein 1)
- GPR19 (G protein-coupled receptor 19)
- MACF1 (microtubule actin crosslinking factor 1)
- CDKN1A (cyclin dependent kinase inhibitor 1A)
- UTP3 (UTP3 small subunit processome component)
- IMMT (inner membrane mitochondrial protein)
- AHCYL1 (adenosylhomocysteinase like 1)
- HDLBP (high density lipoprotein binding protein)
- ZNF706 (zinc finger protein 706)
- AFM (afamin)
- ETNPPL (ethanolamine-phosphate phospho-lyase)
- SUN1 (Sad1 and UNC84 domain containing 1)
- ALDH5A1 (aldehyde dehydrogenase 5 family member A1)
- PASK (PAS domain containing serine/threonine kinase)
- NTSR2 (neurotensin receptor 2)
- GNAS (GNAS complex locus)
- AK4 (adenylate kinase 4)
- CALHM2 (calcium homeostasis modulator family member 2)
- PUM1 (pumilio RNA binding family member 1)
- COPS8 (COP9 signalosome subunit 8)
- TEAD3 (TEA domain transcription factor 3)
- HIPK1 (homeodomain interacting protein kinase 1)
- STX1A (syntaxin 1A)
- NOS1AP (nitric oxide synthase 1 adaptor protein)
- TPD52 (tumor protein D52)
- MAP1S (microtubule associated protein 1S)
- TNRC6B (trinucleotide repeat containing adaptor 6B)
- CCT3 (chaperonin containing TCP1 subunit 3)
- NFASC (neurofascin)
- CD93 (CD93 molecule)
- ABCB4 (ATP binding cassette subfamily B member 4)
- DMWD (DM1 locus, WD repeat containing)
